Ebf2 Brown Adipose Tissue GSE97115 1
Mus musculus, Enrichr library RNAseq Automatic GEO Signatures Mouse

Study: GSE97115
Set type: genes differentially expressed between conditions of a GEO RNA-seq study

Up-regulated or higher (250):
1600014C10Rik, 1810010H24Rik, A530016L24Rik, Abca1, Abcd2, Ackr1, Adcy5, Agt, Agtr2, AI464131, Akr1c14, Akr1c18, Alb, Alcam, Aldh1l1, Amy1, Antxr2, Anxa8, Apoa1, Apoc2, Apoc2l, Apoc4, Apod, Apol6, Apol7e,
Ar, Arsi, Asb12, Atp2b4, Azin2, B2m, B3galt2, B4galt6, Baiap2, Bcar3, Bmp3, Bmp7, C4b, Ca5b, Cachd1, Cacng1, Cadps2, Capn6, Cav3, Ccdc60, Ccnd2, Cd302, Cd44, Cdr2, Chil3,
Chl1, Chrd, Chst12, Clec10a, Clmn, Clmp, Cp, Cpeb2, Cpz, Cryab, Csrp3, Ctdspl, Ctsc, Dapk1, Dmrt2, Dram1, Dse, Eepd1, Efemp1, Egfl8, Elane, Enpep, Enpp5, Entpd6, Ermard,
Fads3, Fam110c, Fam20c, Fbln1, Fbxl5, Fcer1g, Fcgr2b, Ffar2, Fgf10, Fgfrl1, Fry, Fzd5, Gata6, Gfpt2, Ghr, Glb1l2, Gm19426, Gm20257, Gm20656, Gnptab, Gpt2, Gstz1, H1f10, Hcar1, Hcar2,
Heph, Hlcs, Hsd11b1, Hspb2, Htra3, Ifi27l2a, Igf1, Igfbp6, Ikzf1, Il6ra, Inhbb, Irs3, Irx1, Irx2, Jsrp1, Kank1, Kcnh4, Kcnj14, Klhdc7a, Ky, Lep, Lhfpl2, Lmx1a, Lpar1, Lpgat1,
Lrrc3, Ltc4s, Lum, Lyplal1, Matn2, Mc2r, Mfng, Mgst2, Mllt3, Mmp27, Morc4, Mst1r, Mstn, Mybpc2, Mycbp2, Myl4, Mymk, Nat8, Nlrc5, Notch2, Npy2r, Nrk, Nt5e, Ntpcr, Olfml1,
Osr2, Pak3, Pank3, Paqr4, Pard6g, Pcdh7, Pdgfrl, Pdia4, Phf8, Pik3r1, Pla2g4a, Pnpla3, Podn, Popdc1, Prlr, Prr32, Prss12, Prtn3, Ptn, Rab32, Rasa2, Rasl11b, Retn, Retreg1, Rgma,
Rhox4b, Rnf150, Rora, RP23-457I3.2, Rtl3, Sack1a, Scara5, Scn7a, Sema3c, Sema3d, Septin6, Serpina3c, Sesn1, Sfrp2, Shisa2, Slc13a4, Slc1a3, Slc25a10, Slc35d3, Slc5a3, Slc7a10, Slc9a4, Slit3, Smim1, Smoc1,
Smtnl2, Snhg11, Xdh, Spon2, Sst, St3gal6, Stmn4, Sybu, Syde2, Tbx15, Tcaf1, Tdrp, Tekt1, Tenm4, Tgfbi, Tgfbr3, Thpo, Tmem120b, Tmem176b, Tmem216, Tmem43, Tmt1b, Tnfaip6, Topaz1, Tppp3,
Tpsab1, Trabd2b, Trarg1, Trem2, Trf, Trhde, Tshr, Tspan8, Ttc3, Ttll2, Ttpa, Ttyh2, Twist2, Ugt1a10, Ugt1a2, Unc93a, Usp13, Vnn1, Vnn3, Vwc2, Wfdc21, Wnt2, Wnt4, Zfp385a, Zfp503

Down-regulated or lower (250):
5031439G07Rik Aars2 Abcd3 Abi3 Acaa2 Acadl Acadvl Acer2 Ackr3 Aco2 Acot11 Acot13 Acsf3 Acss1 Adam11 Adat2 Adcy3 Adra1a Adrb1 Adtrp Afg1l Alkbh2 Alkbh7 Ankrd37 Ankrd9
Apold1 Apoo Arhgdig Aspa Aste1 Atf3 Atf4 Atp6v1c2 Atpaf2 Cabcoco1 Cables1 Cars2 Ccl27a Cdk17 Cfap410 Chkb Chst8 Ciapin1 Cideb Cntfr Coa7 Col27a1 Comtd1 Coq10a Coq10b
Coq4 Coq6 Coq7 Coq8a Cox10 Cox11 Cox6b2 Cox7a1 Cpn2 Cpt1b Cs Cxadr Cyp2u1 Ddhd2 Dhrs9 Dio2 Dlg1 Dlst Dmac2 Dnaja3 Dnajc22 Dph1 Dusp1 Dusp5 Dusp8
Dvl2 Ebf2 Eci1 Elovl3 Elovl6 Esrra Etfa Etfdh Etfrf1 Fahd1 Fam131c Fbl-ps2 Ffar4 Fmc1 Foxred1 Gabarapl1 Garem2 Gfm1 Ghitm Gja1 Gk Gm10108 Gm10638 Gm3883 Gm4459
Gm8113 Gm826 Gm9961 Gmpr Gmps Gnas Gnl3 Gpat4 Gpd2 Gprc5a Grk3 Gss Hadha Hadhb Hdac6 Hpcal4 Hpdl Idh3a Idh3b Idh3g Il15ra Impa2 Impdh1 Itpr2 Kcnk3
Kctd1 Kdg4 Kdm3a Khdrbs3 Ldhb Leng9 Letm1 Letmd1 Lgr6 Lrrc52 Map7 Mapkapk2 Mcee Mecr Mims1 Mpzl2 Mpzl3 Mrgbp Mrm3 Mrpl47 mt-Nd4l Mtfp1 Mtrnr2l7 Muc2 Myo5b
Nabp1 Ncoa4-ps Ndufs8 Ndufv1 Nectin2 Nhlrc1 Nop2 Ogdh Olig1 Oplah Otop1 Oxnad1 Pald1 Pank1 Pde4d Pdk4 Pfkp Pgam1 Pgk1 Phospho1 Phyh Pkm Pkn1 Plbd1 Pld6
Plin2 Pnp Poc1a Ppargc1a Ppargc1b Ppcs Prelid3b Ptger1 Pyurf Rab3ip Ramp3 Rdh13 Rgl3 Rgs7 Rhot2 Rilp Rmdn1 Rmdn3 Rnf152 Rnmt Rrp12 S100b Scnn1g Sco2 Sdc4
Sdr39u1 Sdsl Sesn2 Sgk2 Shmt1 Siah2 Sirt3 Slc11a2 Slc16a1 Slc25a17 Slc25a20 Slc25a34 Slc25a51 Slc27a2 Slc29a2 Slc3a2 Slc4a4 Slc6a19 Sod2 Spsb3 Srcap St3gal5 Stap2 Sucla2 Suclg1
Syngr1 Tbc1d9 Tbx5 Tfrc Timm10 Tmco4 Tmed5 Tmem106a Tmem171 Tmem186 Tmem74b Tstd3 Tuba8 Ucp1 Ucp3 Uqcrc1 Vil1 Vldlr Vmn2r1 Vpreb3 Vwa8 Wdr73 Xrcc6 Zfp36l2 Zfp691
